# CRCGN013_HEPG2_24H:N17

Organism: Homo sapiens
Source: Harmonizome dataset Carcinogenome Chemical Perturbation Carcinogenicity Signatures
Set type: small molecule perturbation
Association: gene-small molecule perturbation associations by differential expression of gene following small molecule perturbation
Measurement: gene expression by L1000 assay

vorinostat 1.33 um perturbation at 24 h in HEPG2 (Carcinogenome)

Increased expression (139):
UBE2L6, CBR1, DNM1, FOXO4, MLLT11, PRR15L, PLS1, GFOD1, NPDC1, ST3GAL5, STXBP1, MINDY1, MVP, USP6NL, MYC, HMG20B, TIMP2, TCEA2, DENND2D, SKIC2, RAB11FIP1, VPS28, STK10, ABCC5, CEBPZ,
E2F2, ALDOC, LRP10, BPHL, XPNPEP1, CYCS, ABHD4, NUDT9, DUSP6, POLD4, PLA2G15, PRCP, P4HA2, COG7, CDK6, DDR1, BAMBI, DYNLT3, CTSL, PTPN12, MAPK3, ARFIP2, ANO1, GNAI2, TUBB6,
AARS1, TWF2, BMP4, CHMP6, TCFL5, XPO7, TMEM50A, COPS7A, AMPD2, MAN1A2, ATF6, IGSF3, SDK2, ADGRG1, SHC2, RTN2, REG1A, DFFA, GJA4, H2BC12, KIAA0319L, HS2ST1, NELL1, CLSTN3, DNAAF3,
TRIM45, DRAP1, ROM1, SCGB1D1, FAT1, PTK2, ANO10, MOK, STON1, TIMM17B, TGFBR2, SLC35H1, TARS2, TXNRD1, DHRS7, TMED10, GPR137B, TLE6, DAG1, DOK4, SORCS3, ENPEP, KHDRBS3, BCKDK, TMEM74B,
GNB5, TGFB3, TRAPPC6A, SSBP2, KCNK1, REEP2, PDLIM1, NECTIN2, RHOC, LGMN, FSTL1, SYNGR3, ADGRL1, SLC5A1, PFKFB3, SCYL3, ZDHHC6, TMED9, EPS8L1, IL10RB, LOC124906280, STIMATE, VASH1, EDEM1, SPI1,
NEU2, CCDC71, MMP2, ZFC3H1, SEMA4F, GNAI3, CTNNA1, RBKS, MTMR11, ABHD6, CORO7-PAM16, KCNAB3, PAX2, LSR

Decreased expression (146):
- ADI1 (acireductone dioxygenase 1)
- CCNB2 (cyclin B2)
- CD320 (CD320 molecule)
- DERA (deoxyribose-phosphate aldolase)
- TCERG1 (transcription elongation regulator 1)
- ICAM3 (intercellular adhesion molecule 3)
- UBE2C (ubiquitin conjugating enzyme E2 C)
- PPP2R3C (protein phosphatase 2 regulatory subunit B''gamma)
- SUV39H1 (SUV39H1 histone lysine methyltransferase)
- PGM1 (phosphoglucomutase 1)
- CCNA2 (cyclin A2)
- CNDP2 (carnosine dipeptidase 2)
- DCK (deoxycytidine kinase)
- SLC5A6 (solute carrier family 5 member 6)
- ATF5 (activating transcription factor 5)
- PSMG1 (proteasome assembly chaperone 1)
- TCTN1 (tectonic family member 1)
- ABL1 (ABL proto-oncogene 1, non-receptor tyrosine kinase)
- CDC20 (cell division cycle 20)
- KEAP1 (kelch like ECH associated protein 1)
- STAP2 (signal transducing adaptor family member 2)
- CHEK1 (checkpoint kinase 1)
- TATDN2 (TatD DNase domain containing 2)
- BCL7B (BAF chromatin remodeling complex subunit BCL7B)
- GLOD4 (glyoxalase domain containing 4)
- ST6GALNAC2 (ST6 N-acetylgalactosaminide alpha-2,6-sialyltransferase 2)
- ATP6V1D (ATPase H+ transporting V1 subunit D)
- NFKBIA (NFKB inhibitor alpha)
- NUP85 (nucleoporin 85)
- USP1 (ubiquitin specific peptidase 1)
- MYBL2 (MYB proto-oncogene like 2)
- PLK1 (polo like kinase 1)
- ISOC1 (isochorismatase domain containing 1)
- CDK1 (cyclin dependent kinase 1)
- TMEM109 (transmembrane protein 109)
- CDCA8 (cell division cycle associated 8)
- PCNA (proliferating cell nuclear antigen)
- HSD17B11 (hydroxysteroid 17-beta dehydrogenase 11)
- MELK (maternal embryonic leucine zipper kinase)
- ATMIN (ATM interactor)
- RPIA (ribose 5-phosphate isomerase A)
- LDHD (lactate dehydrogenase D)
- GTPBP8 (GTP binding protein 8)
- SPAG7 (sperm associated antigen 7)
- ACOT2 (acyl-CoA thioesterase 2)
- TTK (TTK protein kinase)
- PROS1 (protein S)
- NUDT15 (nudix hydrolase 15)
- MTA1 (metastasis associated 1)
- NNT (nicotinamide nucleotide transhydrogenase)
- YKT6 (YKT6 vesicular SNARE protein)
- ZNF586 (zinc finger protein 586)
- SCCPDH (saccharopine dehydrogenase (putative))
- LRRC41 (leucine rich repeat containing 41)
- CENPN (centromere protein N)
- GINS2 (GINS complex subunit 2)
- ECH1 (enoyl-CoA hydratase 1)
- PLOD3 (procollagen-lysine,2-oxoglutarate 5-dioxygenase 3)
- OXA1L (OXA1L mitochondrial inner membrane insertase)
- SOAT2 (sterol O-acyltransferase 2)
- SAC3D1 (SAC3 domain containing 1)
- LSM5 (LSM5 homolog, U6 small nuclear RNA and mRNA degradation associated)
- NT5DC2 (5'-nucleotidase domain containing 2)
- PHF2 (PHD finger protein 2)
- CDK4 (cyclin dependent kinase 4)
- PPARG (peroxisome proliferator activated receptor gamma)
- CRELD2 (CRELD disulfide isomerase 2)
- SQOR (sulfide quinone oxidoreductase)
- POLE (DNA polymerase epsilon, catalytic subunit)
- DSG2 (desmoglein 2)
- NCAPH (non-SMC condensin I complex subunit H)
- ITGAE (integrin subunit alpha E)
- LAGE3 (L antigen family member 3)
- STAMBP (STAM binding protein)
- IFRD2 (interferon related developmental regulator 2)
- TXNDC9 (thioredoxin domain containing 9)
- SPAG4 (sperm associated antigen 4)
- GNAS (GNAS complex locus)
- SYNGAP1 (synaptic Ras GTPase activating protein 1)
- SLC25A38 (solute carrier family 25 member 38)
- C2CD2 (C2 calcium dependent domain containing 2)
- RELB (RELB proto-oncogene, NF-kB subunit)
- MYLK (myosin light chain kinase)
- CENPS-CORT (CENPS-CORT readthrough)
- FOXM1 (forkhead box M1)
- NLRP2B (NLR family pyrin domain containing 2B)
- MAPK13 (mitogen-activated protein kinase 13)
- LYRM1 (LYR motif containing 1)
- POLR2I (RNA polymerase II subunit I)
- TRIP13 (thyroid hormone receptor interactor 13)
- LRIG1 (leucine rich repeats and immunoglobulin like domains 1)
- HJURP (Holliday junction recognition protein)
- RBM14-RBM4 (RBM14-RBM4 readthrough)
- PARP1 (poly(ADP-ribose) polymerase 1)
- ERBB2 (erb-b2 receptor tyrosine kinase 2)
- TACC3 (transforming acidic coiled-coil containing protein 3)
- SLC35B1 (solute carrier family 35 member B1)
- AURKA (aurora kinase A)
- CASC3 (CASC3 exon junction complex subunit)
- BPIFA1 (BPI fold containing family A member 1)
- DLGAP5 (DLG associated protein 5)
- DBF4 (DBF4-CDC7 kinase regulatory subunit)
- KLHL21 (kelch like family member 21)
- RFC5 (replication factor C subunit 5)
- FBXO7 (F-box protein 7)
- ZBTB35 (zinc finger and BTB domain containing 35)
- CDC25A (cell division cycle 25A)
- CDKN1B (cyclin dependent kinase inhibitor 1B)
- AUNIP (aurora kinase A and ninein interacting protein)
- TARBP1 (tRNA guanosine 2 -O-methyltransferase TARBP1)
- NGRN (neugrin, neurite outgrowth associated)
- CYP20A1 (cytochrome P450 family 20 subfamily A member 1)
- HADH (hydroxyacyl-CoA dehydrogenase)
- BIRC5 (baculoviral IAP repeat containing 5)
- THOC1 (THO complex subunit 1)
- MAD2L1 (mitotic arrest deficient 2 like 1)
- NCK2 (NCK adaptor protein 2)
- PNKP (polynucleotide kinase 3'-phosphatase)
- CHAF1A (chromatin assembly factor 1 subunit A)
- PPIC (peptidylprolyl isomerase C)
- DEPDC1 (DEP domain containing 1)
- MRPS16 (mitochondrial ribosomal protein S16)
- PEG10 (paternally expressed 10)
- RPS4Y1 (ribosomal protein S4 Y-linked 1)
- MRPS15 (mitochondrial ribosomal protein S15)
- DNM1L (dynamin 1L)
- DCXR (dicarbonyl and L-xylulose reductase)
- SMNDC1 (survival motor neuron domain containing 1)
- EAPP (E2F associated phosphoprotein)
- DPP8 (dipeptidyl peptidase 8)
- CPSF7 (cleavage and polyadenylation specific factor 7)
- TPM1 (tropomyosin 1)
- CDT1 (chromatin licensing and DNA replication factor 1)
- POLD1 (DNA polymerase delta 1, catalytic subunit)
- TTLL7 (tubulin tyrosine ligase like 7)
- POLA2 (DNA polymerase alpha 2, accessory subunit)
- YTHDF3 (YTH N6-methyladenosine RNA binding protein F3)
- ZNHIT3 (zinc finger HIT-type containing 3)
- DPF2 (double PHD fingers 2)
- ACYP2 (acylphosphatase 2)
- GNPDA1 (glucosamine-6-phosphate deaminase 1)
- VAV3 (vav guanine nucleotide exchange factor 3)
- GPN1 (GPN-loop GTPase 1)
- DNMT1 (DNA methyltransferase 1)
- TIMELESS (timeless circadian regulator)
- CMPK1 (cytidine/uridine monophosphate kinase 1)
